IRAK1
Homo sapiens, Harmonizome dataset LINCS L1000 CMAP CRISPR Knockout Consensus Signatures

interleukin-1 receptor-associated kinase 1. This gene encodes the interleukin-1 receptor-associated kinase 1, one of two putative serine/threonine kinases that become associated with the interleukin-1 receptor (IL1R) upon stimulation. This gene is partially responsible for IL1-induced upregulation of the transcription factor NF-kappa B. Alternatively spliced transcript variants encoding different isoforms have been found for this gene. [provided by RefSeq, Jul 2008] (NCBI Entrez Gene Database, 3654)

Link: https://ncbi.nlm.nih.gov/gene/3654
Set type: gene perturbation
Association: gene-gene associations by differential expression of gene A following perturbation of gene B
Measurement: gene expression by L1000 assay

Increased expression (249):
AQP3, RAI14, LGALS13, CCN2, RPS4Y1, XPO7, ACTA2, MUC16, INAVA, IFI44L, CASP10, IFI44, MUC5AC, COG7, ACP5, CD58, ITM2C, SERPINE2, STK10, PSCA, SPARC, MUC5B, SDC1, TAPBP, THBS2,
CXCL12, S100P, ISG15, LAMP3, FCGBP, HERC5, CEMIP, ATF3, TUBB2A, MAL, SNAI2, MAGEA3, AKR1C3, NR2F2, IFI16, CLDN10, LPAR6, A2M, TRIM29, CYBA, ASS1, FABP7, MSMB, BGN, LHFPL6,
IVNS1ABP, WFDC1, TIMP3, GMDS, TBX2, LGALS9, PODXL, TADA2A, ITGA4, GYPC, TRIB2, NSDHL, COL9A3, MSLN, CLEC2B, VDAC1, ADD3, KRT5, GABRP, IFIT1, IFITM1, TSPAN4, RARRES1, FGFR3, KRT13,
MARCKS, DUSP22, STEAP1, BHLHE41, BAG3, IL7R, ST6GAL1, ELF3, DEPP1, HERC6, AEBP1, ERAP2, MLF1, COPS7A, PRNP, LYPD1, IL10RB, BATF3, PHLDA2, NPY1R, LY6E, MIA, ISYNA1, MAGEA12, FOXC1,
TARBP1, CYP26B1, CASP1, DNASE1L3, BPHL, IL13RA2, CD59, KRT15, ST6GALNAC2, BAMBI, CD48, CHEK1, NUAK1, PIPOX, ATP1A1, FMO2, TBC1D31, RABGAP1, THY1, BBOX1, SUMO3, FMO1, NQO1, QPRT, COL11A1,
FABP4, FSCN1, IL2RG, CPVL, CCDC85B, SCGB1A1, DMTF1, HSPA6, CD300A, SERPINA5, SLC6A14, PCK1, ITGB4, DAB2, S100A8, CREBL2, PLAT, CX3CL1, COL2A1, FOSB, MGP, NCK1, THBS1, APOBEC3G, POPDC3,
NPRL2, IL6R, CFI, KAZN, NQO2, CLN5, AKIRIN1, POLR2D, IGLL1, RGS10, SLC29A3, GTPBP8, KRT17, RRAD, KYNU, ARHGAP15, SPR, VPS37B, HLA-DQA1, RCBTB2, TNFSF10, GGH, SUGCT, EPHX1, MYH10,
TMEM160, C7, TNFRSF17, CYP1B1, LY96, DACT1, BUD23, CCL5, H2AC6, SDHAF3, SMYD2, AKR1C2, RTP4, FAM162A, CETN2, SCNN1A, MCOLN1, ATF5, BLTP2, ADH5, HEY1, MMP10, ADH1B, PSMB9, BTN3A3,
LAMB1, HDAC9, KLF2, TSPAN1, BAX, TPM4, GAS6, HMGA1, KDM5D, SIGIRR, NPIPB3, DOK5, EPS8L2, AHCY, SH2B3, DCN, NMRK1, MREG, TSPAN8, FERMT1, SEC14L1, AK4, PLS3, ANTXR1, MAST4,
FBLN5, GPRC5B, LDB2, VLDLR, OAS2, KRT6A, IGFBP2, ADAM28, SERPINB6, DENND2B, PIR, RRBP1, COMP, DRC9, MNAT1, BTN3A2, SEMA3B, PCOLCE2, PRELP, FRZB, PHLDA1, TRIM14, SRPX, ITM2A

Decreased expression (249):
LSM5, H1-0, ELANE, LRIG1, CTSG, SLC38A1, XIC, MT1M, MS4A3, ACSL1, TPSAB1, GOLM1, ARID4B, STC2, AREG, DNAJA3, SCG5, SPOCK1, AZU1, AGR2, ANKRD10, SCGB1D2, NIT1, PTPRE, PON3,
ANXA3, NAV2, CHI3L1, SCARB2, STK39, RAPGEF5, RNASE2, SOX11, TRIO, DOCK9, ALOX5, ZEB1, SYBU, PHACTR2, FOXO1, CEACAM6, WASHC4, USP6NL, PPP3CA, DCLK1, GAB2, RPS6KA2, FUT8, ELAPOR1, MICAL2,
APLP2, NETO2, SLC26A3, GRIA2, GABBR1, TRIB3, RGS13, CHD7, MAP4K4, APOB, CEACAM8, WSB1, LAMP2, MTCL1, IRS2, HAND2-AS1, SCGB2A2, LYST, ABAT, ITGA5, INHBB, SCUBE2, SPINK1, KIF5B, MT1E,
UBE2E1, CDC45, TLE4, RASSF2, ANO1, TASOR2, AKAP8, HOXB6, ECHDC3, GARS1, IL1R1, PFKP, RANBP1, TCF4, MBNL2, JMJD1C, IDE, CLC, ZMIZ1, BASP1, SAP30, ERBIN, HBD, PCP4, STMN2,
S100A12, ME2, BCL6, SERPINI1, ZNF43, CD9, SLC7A8, CFTR, AHCYL1, TOP2B, REV3L, RUFY3, CREG1, EREG, UTP14A, SERPINB2, DENND5A, STK26, RTN3, KDM6A, PFKFB3, UXT, RNASE1, SC5D, ABHD3,
PENK, DNMBP, ADGRL3, PLOD2, GALNT7, CTNND2, CDC20, WDFY3, MID1IP1, SHOC2, FEM1C, PLP2, ADIPOR2, BACH2, NPTN, NOVA1, NCAM1, MOCOS, CSRP1, DPF2, TMSB15A, HMGB2, ELF1, HNRNPH1, DGKD,
UBE2D1, NBPF10, ZBTB20, ARGLU1, CDA, HOXB5, REV1, HEPH, PRTN3, FASTKD3, ARHGAP44, TENT4A, LPAR1, NMT2, SFTPB, SYT1, ANKRD12, CPE, TBL1X, ESYT1, EPB41L4B, EIF4G1, MAPK6, BPI, ENPP4,
ELOVL5, NR5A2, HDAC4, GAL, EXPH5, MT1F, FMO5, G3BP1, CHN1, ASPH, PRC1, RGCC, SLC39A6, BTG2, FGG, TNC, TACC3, ACLY, PAN2, NMU, RUFY1, IDI1, GCA, RNF6, CERS4,
TFF3, CLEC5A, CLDN1, SLBP, ABCC8, MAP7, ANK2, ZBTB16, MAPK1, EPN2, HSD17B6, CXCR5, CENPE, CTSH, TOX3, ZFR, SEMA6A, MCL1, SEPTIN8, FRY, PAWR, MALL, ARG1, DSC1, ITGAM,
DEGS1, LAMA3, TPD52L1, CCNG2, FNDC3A, ADAM9, MAF, TOB2, NOTCH2, PFDN4, CYFIP2, ATP9A, NUMA1, GNAZ, ZBTB18, TSC22D1, IFT57, P2RY14, CCDC92, ESR1, QPCT, SLC16A1, STX4, UGDH
